# clorgiline-5005

Organism: Homo sapiens
Source: Enrichr library Old CMAP
Set type: genes differentially expressed after treatment with a drug or compound
Resource: http://www.broadinstitute.org/cmap/

Up-regulated or higher (100):
ANTXR1 ARFRP1 ARHGEF17 ATF3 ATP8B2 BICD1 BIRC3 BMP4 CALCR CAMK1D CCDC88A CCL5 CHAC1 CHAT CLCA1 COX6A2 CXCR4 CYP2C9 DCN DDIT3 DDIT4 DDX60 EGR1 EPB41L4A-DT EPOR
ETV5 FBXO41 GBP1 GEM GNPTAB HERC5 HOXA4 HSF1 HYAL1 ID4 IFI35 IFI6 IFIH1 IFIT1 IFIT2 IFIT3 IFITM1 IFNA14 ING1 ING2 INHBA INHBE IRF1 IRF9 IRS2
ISG15 JUN KLF12 KMO LENEP LOC100287076 MAFF MAGEC3 MAPK10 MARK4 MAS1 MEF2C MFAP5 MMP13 MMP14 MRTFA MYL4 MYOZ3 NMT1 OAS1 OASL OSBP2 PARP12 PLAT PLEKHG3
PMAIP1 PPP2R1B PRB1 RAC2 RAPGEF5 RARB RIGI RUNDC3A S100A8 SAG SARM1 SGK2 SGSM3 SLC17A2 SLC43A1 SNPH SP110 STYK1 TENT5C TLE4 TNFAIP3 TOP3B TRMT9B TUBA3C VCAN

Down-regulated or lower (100):
CISH, NT5E, N4BP3, RCBTB1, PLD3, LAMA3, ATG16L1, GBF1, BCL9, MTRF1, ZNF668, CYP2R1, R3HCC1L, GALNT11, CAPG, LOXL1, RPGRIP1L, RCBTB2, ZNF778, ZNF350, UBXN6, TINF2, NPFFR1, TOM1, TIMM50,
CNTRL, EVPL, MYO1D, TLN1, TUT1, CLDN15, ZBTB48, EFNA3, DNAL4, ABHD17B, BCL2L2, SNUPN, ZNF134, SLC25A40, CCNJ, C1orf159, DVL1, ASPHD1, NABP2, CHST7, NDST2, LRRC61, CLDND1, MTHFSD, NECTIN3,
ZNF324, PHC1, ARRB2, FOXRED2, ZMAT5, TOLLIP, BTBD2, ASAP1-IT1, PTK6, FAM50B, ALPK1, KREMEN2, ERCC4, TPK1, RAB5B, EPHA2, FBXO22, PCDHB3, CYP1A1, CAPRIN2, DHX35, HS3ST3A1, CHML, DHRS11, NXPE3,
ALDH1A3, GUSBP3, PLA2G10, RPAP1, C1QTNF3, PER3, SLC9A1, UBQLN4, MEIS1, SIX1, PCBP4, RASSF8, ARID3A, PDP1, RNASEL, POMT2, CNKSR1, TMEM132A, C1orf35, KIAA0319L, OSGEPL1, TUBA3D, FER, IDI2-AS1, A1CF
